Organism: Homo sapiens
Source: Enrichr library LINCS L1000 Chem Pert
Set type: genes differentially expressed after treatment with a drug or compound
Resource: https://clue.io/

Up-regulated or higher (84):
ARHGEF3 C11orf71 HEBP1 ARL6IP1 ALDH3A1 KIF18B DICER1 DAPK1 ITPR1 TMEM258 ERGIC3 ACAA2 POLD4 DDX18 UTP14A CACNG5 ZNF148 ATOSB CD44 LOXL3 PHGDH PMM2 CCKAR ENDOU PHKB
NOTCH1 SMC1A PTMA CLN3 NREP PRCP DCAF11 AASS JPT2 HIGD2A NR0B2 CD81 SYNGR3 EP300 APBA1 ADH5 HLF ATP5F1D ALDOB LDB1 ENSA GJB3 APOE SH3BP5 CNMD
CLU AKR1B1 RENBP CLDN7 SHTN1 CDHR1 CCL25 C5 ANKRD12 XK ARHGAP19 CEP68 FOXC2 HLTF CASP1 DDX31 COPZ2 CRBN HSP90B1 AKAP8L PLCE1 TLCD3A PTPRF IGHM DSG2
SORBS3 FN1 GJB5 LAP3 HOMER2 MIA2 PRKCI CCDC59 PTK2B

Down-regulated or lower (19):
ARHGAP25, ATP6V0E1, ATP6V1D, ATXN7L1, AURKA, BAD, BAIAP3, BLOC1S1, C2, COMMD8, CYP2A7, DAXX, DDX3X, HESX1, MAPKAPK2, MTCL1, OTUB1, STAT5B, TMCO1

Gene list: CPC007 HT29 6H-BRD-K58214070-10.0
